# 3hr ciprofloxacin

Organism: Rattus norvegicus
Source: Enrichr library TG GATES 2020
Set type: genes differentially expressed in rat or human cells and tissues after a compound
Resource: https://toxico.nibiohn.go.jp/english/

Genes (96):
Slc25a32, Coq10b, Srd5a1, Sv2b, Bmf, Gpam, Syne1, Slc34a2, Hace1, Il6r, Ssx2ip, Hycc2, Nox4, Pkp4, Hyls1, Hao2, Chek1, Elapor1, Ubash3a, Tsc22d1, Zfp354a, Xpnpep2, Ivns1abp, Me1, Ubd,
Alcam, Crebrf, Foxo1, Gstp3, Cpa2, Retreg1, LOC100909739, Csad, Cyp26b1, Ifrd1, Eri2, Lpin1, Oaf, Hamp, Rgs16, LOC100912151, Cxcl12, Sigmar1, Bcl2l11, Prodh2, Asrgl1, Klf9, Tent5c, Pfkfb1, Acy3,
Cyp7a1, Xk, Scrn3, LOC102546992, Prss32, Pdk4, Slc22a8, Sh3bp5, Hacl1, Arl4a, Cib2, Nfe2l2, Tom1l2, CRXOS, Rapgef5, Zbtb20, Thumpd1, Akr1b7, Xiap, Pkib, Foxp1, Acat1, Cyp2c13, Sult2a6, Edil3,
P2ry2, Id2, Mdfic, Junb, Irx1, Gbgt1, Cebpb, Edem1, Znrf3, Gzma, Gpt2, Plaat3, Efna1, Tet3, LOC100912041, Enc1, Ppp2r5e, Cdc42ep4, Prlr, Kng2, Rchy1
